# Bisoprolol (hemifumarate)_A-172

Organism: Homo sapiens
Source: Harmonizome dataset Tahoe Therapeutics Tahoe 100M Perturbation Atlas
Set type: drug perturbation
Association: gene-drug perturbation associations by differential expression of gene following drug perturbation
Measurement: gene expression by RNA-seq

Bisoprolol (hemifumarate) perturbation in A-172 cell line (Tahoe Therapeutics)

Increased expression (100):
DCBLD2 FBN1 PLAT COL3A1 THBS2 PODXL LOXL2 NAV1 APP CD44 COL1A2 NHS CTSB PSD3 ADAM19 ITGA2 FLNB FNDC3B ZBTB20 DPYSL3 LOX RHOBTB3 ATP13A3 SDC4 SBF2
HLA-B STC1 KLF7 BHLHE40 MT1X YWHAQ TRIM56 EHBP1 MICAL2 TPT1 AHNAK SEPTIN9 SCD BPTF KDM3A WWTR1 ERRFI1 SLC22A23 ADAR COL5A2 TNIP1 LOC112694756 FRMD5 COL6A2 SLC6A6
DPYSL2 TXNIP MPZL1 PDK3 GPC6 ARHGAP5 GASK1B LAMC1 VPS54 STAT1 AGFG1 MB21D2 ID1 VPS13C ARF1 CLSTN2 TGFBR2 OGA DAB2 LENG8 ARL15 TM4SF1 ARB2A TCF25 NF1
MTSS1 DNAAF9 PRKD3 NPR2 PPFIBP1 CALM2 SLF2 NPC1 PRPF8 PRKCSH ANKRD10 ZEB2 SERPINB6 SPTAN1 MYOF EPN2 AVL9 TRAM2 WDR26 MIB1 HIVEP3 PTPRJ C1D DLGAP4 NFAT5

Decreased expression (100):
- IGFBP3 (insulin like growth factor binding protein 3)
- SPARC (secreted protein acidic and cysteine rich)
- TMSB10 (thymosin beta 10)
- VIM (vimentin)
- TRIO (trio Rho guanine nucleotide exchange factor)
- ADAMTS6 (ADAM metallopeptidase with thrombospondin type 1 motif 6)
- CDH13 (cadherin 13)
- GAPDH (glyceraldehyde-3-phosphate dehydrogenase)
- KCNQ5 (potassium voltage-gated channel subfamily Q member 5)
- ABL2 (ABL proto-oncogene 2, non-receptor tyrosine kinase)
- HSP90B1 (heat shock protein 90 beta family member 1)
- POTEF (POTE ankyrin domain family member F)
- ZFP36L1 (ZFP36 like 1 zinc finger CCCH-type)
- EGFR (epidermal growth factor receptor)
- ABI3BP (ABI family member 3 binding protein)
- AKAP12 (A-kinase anchoring protein 12)
- MAP1B (microtubule associated protein 1B)
- LMNA (lamin A/C)
- KCNMA1 (potassium calcium-activated channel subfamily M alpha 1)
- B2M (beta-2-microglobulin)
- COL5A1 (collagen type V alpha 1 chain)
- NDRG1 (N-myc downstream regulated 1)
- IFIT2 (interferon induced protein with tetratricopeptide repeats 2)
- FTL (ferritin light chain)
- CSTB (cystatin B)
- COPA (coat protein complex I subunit alpha)
- FN1 (fibronectin 1)
- ZC3HAV1 (zinc finger CCCH-type containing, antiviral 1)
- PBX3 (PBX homeobox 3)
- RIGI (RNA sensor RIG-I)
- P4HB (prolyl 4-hydroxylase subunit beta)
- RND3 (Rho family GTPase 3)
- S100A6 (S100 calcium binding protein A6)
- COL8A1 (collagen type VIII alpha 1 chain)
- GBE1 (1,4-alpha-glucan branching enzyme 1)
- TAGLN2 (transgelin 2)
- MSI2 (musashi RNA binding protein 2)
- HDAC9 (histone deacetylase 9)
- GARS1 (glycyl-tRNA synthetase 1)
- FOSL1 (FOS like 1, AP-1 transcription factor subunit)
- MAP4K4 (mitogen-activated protein kinase kinase kinase kinase 4)
- MRPS6 (mitochondrial ribosomal protein S6)
- SLC39A11 (solute carrier family 39 member 11)
- HILPDA (hypoxia inducible lipid droplet associated)
- TPM4 (tropomyosin 4)
- PRKAG2 (protein kinase AMP-activated non-catalytic subunit gamma 2)
- IARS1 (isoleucyl-tRNA synthetase 1)
- MT2A (metallothionein 2A)
- INTS6 (integrator complex subunit 6)
- SPAG9 (sperm associated antigen 9)
- CALR (calreticulin)
- LDHA (lactate dehydrogenase A)
- PPDPF (pancreatic progenitor cell differentiation and proliferation factor)
- TIMP2 (TIMP metallopeptidase inhibitor 2)
- DIRAS3 (DIRAS family GTPase 3)
- S100A11 (S100 calcium binding protein A11)
- RABGEF1 (RAB guanine nucleotide exchange factor 1)
- CENPF (centromere protein F)
- SLC38A1 (solute carrier family 38 member 1)
- PDIA3 (protein disulfide isomerase family A member 3)
- TTC3 (tetratricopeptide repeat domain 3)
- SORBS2 (sorbin and SH3 domain containing 2)
- EFNA5 (ephrin A5)
- MACF1 (microtubule actin crosslinking factor 1)
- RPS6KA2 (ribosomal protein S6 kinase A2)
- IFIT3 (interferon induced protein with tetratricopeptide repeats 3)
- ADM (adrenomedullin)
- PFN1 (profilin 1)
- FBXO11 (F-box protein 11)
- SEC61G (SEC61 translocon subunit gamma)
- FLT1 (fms related receptor tyrosine kinase 1)
- ERO1A (endoplasmic reticulum oxidoreductase 1 alpha)
- IGF2BP2 (insulin like growth factor 2 mRNA binding protein 2)
- GFPT1 (glutamine--fructose-6-phosphate transaminase 1)
- SP100 (SP100 nuclear body protein)
- ENO2 (enolase 2)
- ACBD3 (acyl-CoA binding domain containing 3)
- RBMS3 (RNA binding motif single stranded interacting protein 3)
- FSTL1 (follistatin like 1)
- ADAM9 (ADAM metallopeptidase domain 9)
- PTMA (prothymosin alpha)
- TPI1 (triosephosphate isomerase 1)
- HIVEP2 (HIVEP zinc finger 2)
- ZNF207 (zinc finger protein 207)
- KMT2E (lysine methyltransferase 2E (inactive))
- RPS8 (ribosomal protein S8)
- ACTG1 (actin gamma 1)
- LRRFIP1 (LRR binding FLII interacting protein 1)
- PKM (pyruvate kinase M1/2)
- RACK1 (receptor for activated C kinase 1)
- GOLGB1 (golgin B1)
- SUCO (SUN domain containing ossification factor)
- RPL23 (ribosomal protein L23)
- JUN (Jun proto-oncogene, AP-1 transcription factor subunit)
- RPS3 (ribosomal protein S3)
- CD109 (CD109 molecule)
- NEDD4 (NEDD4 E3 ubiquitin protein ligase)
- CANX (calnexin)
- HSP90AA1 (heat shock protein 90 alpha family class A member 1)
- SH3KBP1 (SH3 domain containing kinase binding protein 1)
